# GSE135352 0 V 4 NAPABUCASIN HUMAN

Organism: Homo sapiens
Source: Enrichr library RummaGEO DrugPerturbations 2025
Set type: genes differentially expressed after treatment with a drug or compound
Resource: https://rummageo.com/

Up-regulated or higher (1042):
AARSD1, ABCF1, ABL2, ACOT2, ACOT7, ADAMTSL1, ADD2, ADD3, ADGRB1, ADNP2, ADPRS, ADRM1, AFF2, AGO3, AHSA1, AIFM2, AJUBA, AK2, AK4, AKAP8, AKIRIN2, AKR1B1, ALCAM, ALDH18A1, ALDH1B1,
ALDH3B1, ALDOB, ALS2, ALYREF, AMOT, AMOTL1, AMOTL2, ANKDD1A, ANKMY2, ANKRD40, ANKRD44, ANKRD65, AOC2, AOC3, APEX1, APOBEC3B, APOBEC3C, APOBEC3D, APOBEC3F, APOBEC3G, APOL1, APOL2, APRT, ARHGAP22, ARHGDIA,
ARIH2, ARK2N, ARPC5L, ARRDC3, ASB6, ASNS, ATF3, ATF4, ATG16L2, ATL1, ATP2A2, ATP5F1B, ATP6V0A4, ATP7B, ATXN2L, AUNIP, AZIN1, B3GAT1, BACE2, BAG1, BAG3, BAG5, BAIAP2L1, BBC3, BCL11B,
BCL2L1, BCL2L11, BCL2L14, BCLAF1, BHLHE40, BMS1, BNIP3L, BRD1, BRD2, BRIP1, BTG1, BTG2, BUD23, BYSL, C12orf75, C1orf198, C3orf52, C8orf33, CAGE1, CALR, CAMK2D, CAMK2N1, CASC3, CAV1, CBFA2T2,
CBX4, CBX8, CCDC6, CCDC74B, CCDC80, CCDC82, CCNB1IP1, CCND1, CCNK, CCNT2, CCT7, CD2BP2, CD33, CDC23, CDC25A, CDC42EP3, CDC42SE2, CDCA4, CDCA5, CDCA7, CDCA7L, CDK15, CDK5R1, CDK8, CDPF1,
CDT1, CDV3, CEACAM1, CEBPB, CENPV, CEP85, CFAP57, CFAP73, CFAP95, CGAS, CHAC1, CHAF1A, CHAF1B, CHCHD2, CHD8, CHERP, CHGB, CHMP4C, CHSY1, CIBAR1, CIBAR2, CILK1, CIRBP, CKMT1A, CKS1B,
CLASRP, CLCF1, CNN3, COL10A1, COL27A1, COL4A1, CORO1A, COX10, COX19, CP, CPSF4, CPSF6, CRCP, CRIP2, CRKL, CROT, CRTAC1, CRY1, CS, CSNK1E, CSNK2A2, CSRNP1, CSTF2, CTDNEP1, CTDSPL,
CTPS1, CWC25, CXCL16, CXXC5, CYCS, DBN1, DBNDD2, DCAF4, DCBLD2, DCLK1, DCP1A, DCTPP1, DCUN1D3, DDI2, DDIT3, DDX24, DDX27, DDX39B, DDX50, DDX51, DDX54, DDX55, DEPP1, DGCR8, DHRS4L2,
DHX15, DICER1, DLX1, DLX2, DNAJB1, DNAJB4, DNAJB6, DNAJC27, DNAJC5, DOC2B, DRAP1, DSCAM, DTD1, DTL, DUSP28, DUSP5, DUSP6, DYNLL2, E2F2, E2F4, E2F6, E2F7, EBF3, EBNA1BP2, EDC3,
EDIL3, EDRF1, EEF1A2, EEF1D, EEIG2, EFHD2, EFNB1, EFTUD2, EGR1, EGR2, EGR3, EGR4, EHD4, EIF1, EIF2AK4, EIF3A, EIF3C, EIF3D, EIF4A1, EIF4A3, EIF4B, EIF4E2, EIF4H, EIF5, EIF5AL1,
EIF6, EMD, EMP1, EMP2, ENC1, ENO1, ENPP1, EPAS1, EPC1, ERBB4, ERRFI1, ETV3, ETV4, EWSR1, EXO1, EXO5, EXOSC2, EZR, F11R, F2RL2, FABP5, FAM111A, FAM133B, FAM168B, FAM20A,
FAM53C, FAM76B, FASN, FASTKD5, FBL, FBXO30, FBXO34, FEN1, FGFR1, FKBP10, FKBP4, FLNB, FLVCR1, FMN1, FMNL3, FOS, FOSB, FOSL1, FOXF1, FOXO3B, FSTL1, FUBP1, FUBP3, FUS, FZD1,
FZD7, FZD9, G3BP1, GABARAPL1, GABBR1, GABPB1, GAD1, GADD45A, GADD45B, GAPDH, GARS1, GART, GAS7, GATA2, GDAP1, GDF15, GEMIN5, GGNBP2, GID8, GJA5, GLRX, GLUL, GMEB1, GNB5, GNG12,
GNG2, GOT2, GPAM, GPATCH2L, GPC1, GPHN, GPR176, GPRC5C, GRPEL1, GRPEL2, GSR, GSTP1, GTF3C4, GZF1, H1-0, H1-5, H2AC7, H2BC4, H3-3B, HAPLN1, HAPSTR1, HDGF, HERPUD1, HES4, HEY1,
HIC2, HIPK2, HIVEP2, HLA-A, HLA-B, HLA-C, HMGA2, HMGN2, HMOX1, HNRNPA0, HNRNPAB, HNRNPC, HNRNPD, HNRNPF, HNRNPL, HNRNPM, HNRNPU, HOXC8, HPRT1, HSP90AB1, HSP90B1, HSPA1A, HSPA1B, HSPA5, HSPA8,
HSPA9, HSPB1, HTR7, HYAL4, IARS1, ICOSLG, ID1, ID2, ID3, IDH3B, IER2, IER3, IER5, IFI30, IFRD1, IGF2, IGFBP3, IGFBP6, IL18BP, IMP4, IMPDH2, INPP4B, INSIG1, IP6K2, IQGAP2,
IRF1, IRS2, ISG20L2, ISOC1, ITPRID2, JAG1, JAG2, JAM3, JCAD, JDP2, JOSD1, JUND, KANSL2, KAT7, KAZALD1, KAZN, KBTBD11, KCNJ12, KCNJ14, KCTD10, KDM6B, KHDC4, KHNYN, KHSRP, KIF1A,
KLF10, KLF13, KLF17, KLF4, KLF6, KLF9, KLHL12, KLHL15, KLHL21, KLHL25, KLHL29, KLK6, KPNB1, KRT18, KRT8, KRT81, LAPTM4B, LAPTM5, LAS1L, LEF1, LIF, LIMK2, LIN9, LINGO1, LIPG,
LMO4, LOC102724023, LOC102724428, LONP1, LPAR4, LRPPRC, LRRC20, LRRC59, LSM12, LUM, LUZP1, LY6E, MACROH2A1, MACROH2A2, MAFF, MAFG, MAFK, MAK16, MAML2, MAP1B, MAP3K1, MAPK1IP1L, MAPKAPK5, MAPRE2, MARCHF4,
MARCKSL1, MARS1, MB, MBOAT1, MCL1, MCM10, MCM3, MCM4, MCM7, MCMBP, MDH2, MED12L, MED26, MED28, MEGF10, MEIS3, MEST, METAP2, METTL16, MEX3A, MEX3C, MFSD2A, MGST2, MIA, MICAL3,
MIDN, MMD, MMP16, MMS19, MNT, MOAP1, MOB3B, MRC2, MRM3, MRPL13, MRPL3, MRPL37, MRPL49, MRTO4, MSH6, MSI1, MSL2, MSRB3, MTARC1, MTBP, MTHFD2, MTUS1, MXD1, MYC, MYT1,
N4BP1, NAB2, NACA, NAF1, NAIP, NASP, NAT10, NCAPH, NCOR2, NCR3LG1, NDEL1, NDST1, NDST3, NDUFA10, NEBL, NECTIN1, NEDD4L, NEIL2, NEK11, NELFA, NEO1, NFKB2, NFKBIE, NGDN, NIBAN1,
NKRF, NKTR, NLE1, NME2, NMT2, NMU, NOB1, NOC2L, NOCT, NOL4L, NOLC1, NOM1, NOP2, NOP56, NPC1, NPIPB3, NPM3, NR4A1, NR4A3, NRARP, NSUN2, NT5DC1, NTM, NTN4, NUDT16,
NUFIP1, NUFIP2, NUP153, NUP214, NUP62, NUP93, NXF1, NXPH1, NXT1, OAS3, OPHN1, ORC6, OSBPL10, OSBPL3, OSGIN1, OSTF1, OXCT1, P4HA2, PA2G4, PABPC1, PABPC4, PANK2, PARD3, PARM1, PARP14,
PAWR, PAXIP1, PCBP2, PCK2, PDE1C, PDE4A, PDE8B, PDIA3, PDIA4, PDLIM2, PDPK1, PDRG1, PDZD8, PER1, PES1, PEX5L, PFKM, PFN1, PFN2, PGAM4, PGAM5, PGAP1, PHB2, PHGDH, PIK3R4,
PIM3, PIP5K1A, PITHD1, PLAGL2, PLEKHA2, PLEKHA5, PLEKHO2, PLK2, PMAIP1, PMEPA1, PMPCA, PNMA2, PNN, POGZ, POLR1B, POLR2C, POLR2D, POLR3D, POM121, PPARGC1B, PPM1G, PPP1CC, PPP1R15A, PPP1R15B, PPP2R2A,
PPP3CA, PPP4R3A, PPRC1, PPY, PRDM2, PRDX5, PREX1, PRICKLE1, PRKAB2, PRKDC, PRMT2IP, PRMT5, PRND, PROSER2, PRPF19, PRPF3, PRPF39, PRPF4, PRPS1L1, PRRC2C, PRRX2, PRSS22, PRTFDC1, PSMB10, PSMB9,
PSMC3IP, PSMC4, PSMD11, PSMD4, PSME1, PSME2, PSME3, PTBP1, PTBP2, PTGES3, PTGFRN, PTPN1, PTPRU, PUS1, PWP2, PYGL, QTRT2, RABGGTB, RAD51, RADX, RAI14, RALGDS, RALGPS2, RALY, RAPGEF4,
RARG, RASD1, RASL10A, RASSF1, RBBP6, RBM12, RBM14-RBM4, RBM15, RBM22, RBM26, RBM28, RBM33, RBM38, RBM39, RBM4, RBMS3, RBMX, RCC1, RCL1, REL, RELB, RELT, RGL4, RGS16, RGS20,
RHOB, RHOBTB3, RIC8B, RIPK4, RLF, RMND5A, RNASE7, RNASEH2A, RND3, RNF114, RNF138, RNF19B, RNF4, RNMT, RNPS1, ROBO1, ROBO2, RORA, RORB, RPIA, RPL10A, RPL11, RPL15, RPL34, RPL4,
RPL5, RPL7A, RPL8, RPLP1, RPRD1B, RPS14, RPS15, RPS2, RPS26, RPS29, RPS3, RPS6KA3, RPS9, RPSA, RRN3, RRP12, RRP1B, RRP7A, RSL24D1, RSRC2, RSRP1, RTCB, RTL3, SACK1G, SAFB,
SAMD9, SAMD9L, SART3, SAV1, SCAF4, SCAF8, SCG2, SDC4, SDE2, SEC14L1, SEC14L2, SEC14L3, SECISBP2, SEH1L, SEL1L3, SEMA3E, SEPTIN11, SERPINA1, SERPINB9, SERPINE1, SERTAD1, SERTAD2, SESN1, SESN2, SETD1B,
SF1, SF3A2, SF3B2, SF3B3, SFMBT1, SFPQ, SH3BGRL, SHCBP1L, SHMT2, SHOC1, SHROOM3, SIAH1, SIDT1, SIGLEC6, SIK2, SIPA1L1, SIX4, SKIL, SLC16A3, SLC1A3, SLC25A15, SLC25A19, SLC25A21, SLC25A25, SLC25A28,
SLC25A3, SLC25A36, SLC25A5, SLC29A1, SLC2A1, SLC35D4, SLC35F2, SLC37A4, SLC3A2, SLC43A2, SLC44A5, SLC45A4, SLC7A1, SLC7A11, SLC7A5, SLX4IP, SLX9, SMAD7, SMOX, SNAI1, SNAI2, SNCG, SNIP1, SNRK, SNRNP40,
SNRNP48, SNRPB, SNRPC, SNRPF, SNW1, SNX11, SNX18, SOCS2, SORBS3, SOSTDC1, SPATA2L, SPINDOC, SPNS2, SPRYD3, SREK1, SRF, SRP68, SRRM1, SRRM4, SRSF2, SRSF5, SRSF6, SRXN1, SSRP1, STK39,
STOX2, SULF2, SYBU, SYT8, TADA2A, TAF1D, TAF4B, TANC1, TANK, TAOK3, TAPBPL, TARDBP, TBC1D4, TBP, TBX21, TCERG1, TCHP, TCOF1, TCP1, TDG, TEAD4, TELO2, TFAP4, TFCP2, TFCP2L1,
TGFB2, TGFBR1, TGM2, THRAP3, TIAM1, TICRR, TIMM8B, TIMP3, TINAGL1, TIPARP, TJP1, TKT, TMEM100, TMEM11, TMEM167B, TMEM170A, TMEM213, TMEM64, TMEM79, TMPO, TNFAIP3, TNFRSF10D, TNFRSF12A, TNFRSF21, TNFSF15,
TNFSF9, TNNC1, TOMM20, TOMM40, TOP1MT, TOP3A, TOPORS, TOX4, TPD52L2, TPI1, TPST1, TRA2A, TRA2B, TRABD2A, TRAF4, TRAP1, TRIB1, TRIB3, TRIM39, TRMT10C, TRMT61A, TSC22D2, TSC22D3, TSLIG3B, TSPAN13,
TSPYL4, TSR1, TTC7A, TTI1, TTLL2, TTPAL, TUBA1B, TUBA1C, TUBB, TUBGCP4, TUFT1, TULP1, TWNK, TXNDC5, TXNL4B, TXNRD1, TYMS, U2AF1, UBC, UBE2G2, UBE2L6, UBE2V1, UBTF, UGCG, UNC119B,
UNC5C, UNG, USB1, USP32, UTP11, UTP14A, UTP15, UTP20, VAMP1, VCAM1, VCAN, VCP, VDAC1, VEGFA, VHL, VLDLR, VPS37B, VPS72, WDCP, WDR33, WDR5, WIPF1, WLS, WNK4, WTAP,
WWC1, XBP1, XPO5, XRCC2, YARS1, YLPM1, YOD1, YRDC, YTHDF2, YWHAG, YY1AP1, ZBTB10, ZBTB11, ZBTB21, ZBTB24, ZBTB39, ZBTB46, ZBTB5, ZC2HC1A, ZC3HAV1, ZCCHC8, ZDHHC23, ZFAND5, ZFP36L2, ZNF10,
ZNF107, ZNF195, ZNF207, ZNF274, ZNF275, ZNF394, ZNF395, ZNF441, ZNF525, ZNF587, ZNF587B, ZNF664, ZNF697, ZNF721, ZNF740, ZNF746, ZNF860

Down-regulated or lower (1182):
ABCA10, ABCA3, ABCA5, ABCA6, ABCA8, ABCC2, ABCD3, ABHD11, ABHD4, ABHD8, ABLIM1, ABR, ABTB1, ACAA1, ACADSB, ACD, ACOT13, ACSF2, ACSL4, ACSS2, ACTR1A, ACTR1B, ACTR3, ACTRT3, ADAM22,
ADARB1, ADAT1, ADGRG6, ADI1, ADIRF, ADORA1, ADORA2A, ADTRP, AFAP1, AFAP1L2, AFF1, AFG1L, AGFG2, AGGF1, AGPAT3, AGTPBP1, AHI1, AHNAK2, AK1, AK5, AKAP13, AKAP9, AKIP1, AKNAD1, AKT1S1,
AKT2, ALAS1, ALDH3A2, ALDH7A1, ALPK1, AMACR, AMBRA1, ANGEL2, ANGPTL4, ANK1, ANK2, ANKIB1, ANKRD13A, ANKRD28, ANKRD44, ANKRD50, ANLN, ANTXR2, ANXA5, AP2A1, AP2A2, AP2M1, AP3D1, APAF1, APBB1,
APLP2, APP, ARAF, ARAP3, ARG2, ARHGAP12, ARHGAP18, ARHGAP21, ARHGAP5, ARL4C, ARMC6, ARMCX2, ARMCX3, ARMCX6, ARPC1B, ARPC5, ARRB1, ARRDC1, ARSD, ASPM, ATF6B, ATG13, ATG4A, ATM, ATOSB,
ATP1B1, ATP23, ATP6AP1, ATP6AP2, ATP6V0E1, ATP6V1A, ATP8B1, ATP8B3, AURKA, B3GAT3, B3GLCT, B3GNT9, BABAM2, BACE1, BBS2, BBS9, BCAR3, BCKDHB, BDH1, BEGAIN, BFSP1, BHLHE41, BICD1, BIN1, BKGD,
BLTP1, BLTP2, BLVRB, BMERB1, BMPR1A, BNC2, BRINP3, BROX, BUB1, BUB1B, C12orf56, C16orf89, C19orf12, C19orf33, C1QTNF6, C1RL, C2orf42, C5orf34, C6orf89, CABLES2, CABYR, CACFD1, CACNA1A, CACNB3, CACNG4,
CADM2, CALB2, CALCOCO1, CALCOCO2, CALD1, CALM3, CAP1, CAPN1, CAPN2, CAPN7, CAPNS1, CAPRIN2, CARD11, CARD6, CARD8, CARS2, CASK, CASP8, CAVIN1, CAVIN3, CBR1, CBR3, CCDC150, CCDC18, CCDC190,
CCDC22, CCDC69, CCDC85B, CCDC92, CCM2, CCM2L, CCNB1, CD109, CD44, CD47, CD9, CDC25B, CDC42BPA, CDC42EP1, CDCP1, CDH12, CDIPT, CDK16, CDK2AP1, CDK9, CDKN1B, CEBPZOS, CEMIP2, CENPA, CENPE,
CENPF, CENPI, CEP112, CEP120, CEP162, CEP170, CEP19, CEP192, CEP97, CEPT1, CERCAM, CES2, CFAP299, CFAP46, CFAP73, CHD6, CHEK2, CHMP7, CHORDC1, CHST15, CHST7, CHURC1-FNTB, CITED2, CKAP2, CKAP2L,
CKAP5, CLASP2, CLCN3, CLCN5, CLDN11, CLDN4, CLEC1B, CLN3, CLTCL1, CMBL, CNEP1R1, CNIH3, CNIH4, CNTRL, COG5, COG6, COL17A1, COL3A1, COL5A2, COL6A1, COL6A3, COLGALT2, COMMD2, COPB2, COQ9,
CORO1B, COTL1, COX20, COXFA4L3, CPEB4, CPNE2, CPPED1, CPT1A, CRAT, CRTAP, CRYBG3, CSF1, CSF3, CTBS, CTDSP1, CTLA4, CTSC, CTSD, CTSL, CUBN, CUL7, CWF19L2, CYB561A3, CYB561D2, CYB5A,
CYB5R1, CYBRD1, CYP20A1, CYP27C1, CYP4V2, CYREN, CYS1, CZIB, DCAF6, DCAF8, DCDC2, DCTD, DDB2, DDR2, DDX17, DDX39A, DEAF1, DECR1, DEGS1, DENND5B, DESI2, DHCR24, DHTKD1, DHX32, DMXL1,
DNAJB12, DNAJC13, DNAJC19, DNAJC3, DNASE1L1, DNASE2, DNER, DNMBP, DNPEP, DNTTIP1, DOCK11, DOP1A, DPEP3, DPH6, DPP9, DRC11, DSEL, DSG2, DST, DSTN, DTNB, DUSP16, DUSP3, DYNC1I2, DZIP3,
ECH1, ECI2, ECT2, EGF, EGFL7, EGFR, EGLN1, EHBP1, EHD3, EHF, EIF4G3, ELP6, EMC3, ENTPD6, EPB41L2, EPHA4, EPHA7, EPHB2, EPHB4, EPRS1, EPS15, ERBIN, ERC1, ERCC1, ERCC3,
ERCC5, ERCC6, ERGIC1, ERLIN2, ERMP1, ERO1B, ESYT2, ETFDH, ETV5, EVA1B, EVI5, EVI5L, EXOC6B, EXT2, F2R, FADS2, FAM107B, FAM114A1, FAM114A2, FAM228B, FAM50A, FANCF, FASLG, FBH1, FBXL17,
FBXO2, FBXO27, FBXO33, FBXO4, FCGRT, FERRY3, FEZ2, FGF5, FITM2, FKBP8, FMNL2, FNIP2, FOXG1, FTH1, FTL, FTSJ1, FURIN, FZD4, GABARAPL2, GALK1, GALNT1, GALNT10, GALNT15, GAS1, GASK1B,
GATD3, GATM, GBA1, GBE1, GBP2, GCLM, GCNT2, GDNF, GGPS1, GID4, GLDC, GLRB, GLYR1, GMIP, GMNN, GNA12, GNE, GNG7, GNPDA1, GNS, GOLGA6L9, GOLGA8N, GOLGB1, GPER1, GPKOW,
GPR108, GPR162, GPR87, GPSM2, GPX4, GRAMD1B, GRAMD2B, GRID1, GRINA, GRIP2, GRIPAP1, GRK5, GSN, GSPT2, GTF2H5, GYG1, H2AJ, H6PD, HACD1, HAGH, HBP1, HDAC6, HDLBP, HEATR3, HEATR5A,
HEATR5B, HEBP2, HECTD3, HENMT1, HERC4, HEXB, HFE, HGSNAT, HIVEP1, HJURP, HLTF, HMG20B, HMGCR, HNMT, HOMER3, HOXB8, HPCAL1, HPS1, HPS5, HRNR, HSD17B14, HSD17B4, HSD17B7, HSD3B7, HTATIP2,
HYCC1, HYLS1, ICMT, IDE, IDH1, IFI16, IFI35, IFIT1, IFIT2, IFITM2, IFNGR2, IFT27, IFT70A, IFT80, IGF2BP2, IGF2BP3, IGSF9, IL13RA1, IL17RB, IL1R1, IL6ST, ILK, ING4, INPP1, INTS7,
IPO13, IPO8, IQCJ-SCHIP1, IQGAP1, IQGAP3, ISG20, ISYNA1, ITGA1, ITGA10, ITGB1, ITGB4, ITGB6, ITM2C, ITPR2, JADE2, JAK1, KAT2B, KATNAL2, KCNH8, KCNIP3, KCNMA1, KCNN4, KDSR, KIAA0586, KIAA0930,
KIF13A, KIF14, KIF18A, KIF20A, KIF3C, KIF4A, KLHL24, KLHL5, KNDC1, KNL1, KNSTRN, KPTN, KRIT1, KRT80, KRTAP11-1, L3MBTL3, LACTB, LAMA2, LAMTOR1, LARP6, LDB2, LDHD, LEPROT, LGALS3, LGR4,
LIFR, LMAN2L, LMBR1, LMNTD1, LONRF2, LOXL2, LPGAT1, LPIN2, LPXN, LRP10, LRRC41, LRRC8C, LRRFIP1, LSM4, LYN, LYNX1, LYRM2, LYST, LZTR1, LZTS3, MACF1, MACROD1, MAF1, MAGED1, MAGEF1,
MALL, MANSC1, MAOA, MAP1LC3A, MAP2K2, MAPK1, MAPK11, MAPK8IP1, MAPK9, MAPKAPK2, MARCHF2, MARCKS, MARK4, MATCAP2, MAZ, MBTPS2, MCCC1, MCHR1, MCOLN1, MCTP1, MDFIC, MED11, MED16, MED29, MEGF9,
METTL13, METTL23, MFN1, MGAT4B, MGAT5B, MIB2, MIEN1, MIOS, MISP, MKLN1, MLLT1, MLPH, MLST8, MMUT, MPV17L, MREG, MRPL17, MRPL34, MRPS11, MRPS6, MRPS7, MSMP, MSRB1, MSRB2, MTCH2,
MUC1, MUSK, MVD, MVP, MX2, MXD4, MYCBP2, MYH16, MYL4, MYL5, MYL9, MYO5A, MYOF, MYPN, NADK, NAMPT, NAP1L4, NAPSA, NAV2, NCAPG, NCEH1, NCOA3, NDC80, NDE1, NDST4,
NDUFA13, NDUFS1, NECAP2, NEK1, NEK2, NFS1, NGEF, NGLY1, NOG, NOSIP, NPAS2, NPEPL1, NPHP3, NPPC, NQO2, NR2F1, NR2F2, NR3C1, NRP1, NRROS, NRSN2, NSF, NT5E, NTAN1, NTS,
NTSR1, NUDCD3, NUDT16L1, NUDT19, NUDT6, NUF2, NVL, NYAP2, OAZ1, OCRL, OMA1, OPA3, OPLAH, OPTN, OSBPL1A, OSBPL9, OSMR, OSR1, OTOG, OTUD5, OVCA2, P2RX6, PALM2AKAP2, PARD6A, PAX8,
PBXIP1, PCCA, PCDH1, PCDH18, PCED1A, PCM1, PCYOX1, PCYT1A, PCYT2, PDE10A, PDE3B, PDE6D, PDGFC, PDK4, PDLIM3, PDLIM5, PDP2, PDZD2, PDZK1IP1, PEG10, PEPD, PER3, PEX11B, PGAP1, PGLS,
PGM1, PGM3, PHF10, PHF19, PHKB, PHLDA2, PIGN, PIGU, PIGX, PIK3CB, PIK3R2, PIK3R3, PIM2, PIMREG, PINK1, PJA2, PKD1L1, PKIG, PKM, PKN2, PKP3, PLAU, PLD3, PLEKHG5, PLIN3,
PLP2, PLPP1, PLPP2, PLPP3, PLPP6, PM20D1, PMEPA1, PNKD, PNKP, PNLDC1, PNMA6A, PNPLA6, POC1A, PODXL, POGLUT3, POLA1, POLK, POLR1A, POPDC3, PORCN, PPA2, PPFIBP1, PPIP5K2, PPP1R10, PPP1R3F,
PPP1R9A, PPP5C, PPP6R2, PQBP1, PRADC1, PRC1, PRDM8, PRDX5, PREPL, PRICKLE3, PRKAR1B, PRKCI, PRMT2, PROC, PRPF38B, PRPSAP1, PRR23C, PRRG1, PRRG4, PRUNE2, PRXL2A, PSD4, PSENEN, PSPC1, PTGES,
PTK2, PTMS, PTP4A2, PTPN12, PTPN3, PTPRA, PTPRH, PTS, PTX3, PXDC1, PXMP4, PYGB, QDPR, QPCTL, QPRT, QTMAN, RAB11FIP5, RAB17, RAB1B, RAB31, RAB32, RAB5B, RAB5C, RABAC1, RABEP1,
RABGAP1, RABGAP1L, RABL3, RAD51C, RAI1, RALB, RAP1GDS1, RAP2A, RAP2B, RAPGEF2, RASSF3, RASSF8, RBL2, RBMS1, RDX, REEP3, REEP5, REEP6, RER1, RETREG2, RFFL, RFX5, RFXANK, RGMB, RGS5,
RHNO1, RHOU, RIC8A, RIMBP3, RIN1, RMND1, RMND5B, RNASEK, RNF167, RNF170, RNF182, RNF187, RNF5, RNFT1, RNPEPL1, RORA, RPS6KC1, RRAGB, RRAGC, RRAGD, RSU1, RTN2, RTTN, RUFY1, RWDD2A,
RWDD2B, S100A11, S100A4, S100A6, SAMHD1, SANBR, SAP30L, SASH1, SAYSD1, SCARB2, SCGB1D1, SCML2, SCN2B, SDC3, SDCBP, SDCCAG8, SEC61A1, SECISBP2L, SECTM1, SEMA3C, SEMA3D, SEMA4B, SENP2, SERAC1, SERINC3,
SERPINA2, SERPINB6, SERPINF1, SFR1, SFRP1, SFTPA2, SGO1, SH3BGRL3, SH3D19, SH3KBP1, SH3TC2, SHC3, SHCBP1, SHMT1, SHOX2, SIDT2, SIGIRR, SIPA1L2, SIRT2, SKIC3, SLC17A5, SLC20A1, SLC25A11, SLC30A4, SLC30A5,
SLC33A1, SLC35B2, SLC35B3, SLC38A12, SLC38A4, SLC39A10, SLC46A3, SLC67A1, SLC6A12, SLCO1B3, SLCO4A1, SLK, SMAGP, SMARCA1, SMARCA2, SMC1B, SMIM11, SMIM14, SMIM3, SMPD1, SMURF1, SMURF2, SNAP29, SNUPN, SNX1,
SNX14, SNX7, SP140L, SP8, SPAG5, SPAG9, SPC24, SPDL1, SPDYE18, SPECC1, SPG11, SPINT2, SPPL2B, SPRY1, SQOR, SRPX, SRRM5, SSPN, ST3GAL5, STAM2, STAMBPL1, STARD10, STARD8, STAT1, STAT3,
STK11, STK17A, STMN3, STRBP, STS, STUB1, STX10, STX3, STX4, SUN1, SUN2, SWAP70, SYNJ2BP, SYT1, SYTL3, TAB3, TACR1, TAF10, TANGO6, TARBP1, TASOR, TAX1BP3, TBC1D17, TBC1D9B, TCF7,
TCTA, TDRD7, TEAD2, TEAD3, TECRL, TEX2, TFAP2A, TFE3, TFPI, TFRC, TGFBR3, THOC2, THOC3, TIGD3, TIGD5, TIMM17B, TIMP1, TIMP2, TIPE1, TK2, TLE2, TLE5, TLR5, TLR6, TM4SF18,
TM7SF2, TM7SF3, TMED4, TMEM120A, TMEM138, TMEM144, TMEM158, TMEM171, TMEM175, TMEM192, TMEM205, TMEM214, TMEM219, TMEM250, TMEM260, TMEM38B, TMEM59, TMEM60, TMEM69, TMEM87B, TMEM9B, TMF1, TMTC2, TMUB2, TNFRSF1A,
TNFRSF1B, TNFRSF6B, TNK2, TNNT1, TOP2A, TOR1B, TOR4A, TP53BP2, TP63, TPD52L1, TPGS1, TPGS2, TPM4, TPRG1, TPRG1L, TRADD, TRAK2, TRAPPC8, TRERF1, TRIB2, TRIM3, TRIM37, TRIM5, TRIM59, TRIM69,
TRIOBP, TRIP12, TRIR, TRPC1, TRPC4AP, TRPM8, TSEN34, TSPAN1, TSTD1, TTC17, TTC39B, TTF2, TTLL12, TTYH3, TUBB2A, TUBB2B, TUBB3, TUBB4A, TXNIP, TYRO3, TYSND1, UACA, UAP1, UBALD2, UBASH3B,
UBE2E3, UBE2Q2, UBR2, UBTD1, UBXN6, UHRF2, ULK2, UNC13B, UNC45A, UPP1, UQCR11, UROD, UROS, USF2, USP24, USP28, USP32, USP40, USP48, USP6NL, USP9X, UTRN, UXT, VANGL1, VASP,
VAT1, VCL, VEGFC, VEPH1, VKORC1L1, VPS25, VPS26B, VPS39, VPS41, VPS45, VPS8, VRK3, WARS1, WBP2, WDR1, WDR11, WDR13, WDR18, WDR19, WDR25, WDR26, WDR44, WDR45, WDTC1, WFDC3,
WIPI1, WT1, WWC3, WWTR1, XDH, XPR1, XRCC1, YDJC, YIF1B, ZBTB38, ZDHHC14, ZDHHC3, ZDHHC5, ZER1, ZMAT2, ZMYND8, ZNF212, ZNF217, ZNF33B, ZNF383, ZNF385D, ZNF41, ZNF429, ZNF471, ZNF546,
ZNF605, ZNF706, ZNF75A, ZNF75D, ZNF772, ZNF774, ZNF81

Study: GSE135352
